Organism: Homo sapiens
Source: CM4AI KOLF21J CRISPRi Gene Perturbation Atlas, Harmonizome

Up-regulated genes (234):
ZGPAT, CCDC120, GREP1, CD8B, CHIT1, GALNT15, GRIA2, CLEC6A, CIMIP3, TSPAN1, GP1BA, AKR1B15, KCTD17, PCDHB6, DRC1, PLA2G12B, AQP8, ZNF367, DCTN6, RSPH6A, OR10AG1, H2BW2, SHC1, EPHB3, KRT15,
OR14A2, SSMEM1, GH1, PEBP1, SLC30A2, SCN2B, UBE3A, ALX4, APOL6, ACTL7A, NOP58, OR56B4, GJC2, PP2D1, FCER2, GPR62, PLVAP, CAMK2A, ARMCX5-GPRASP2, ANKIB1, LRRC24, SERPINA1, DIRAS2, RTN4RL2, NUTM2D,
CEACAM16, TACO1, KLHL6, GTF2A1, STX12, TWIST1, SENP1, VWCE, NOG, ASCL1, NTRK2, CTXND2, ADORA3, PLIN1, KCNJ8, GABBR2, SFT2D1, ZNF560, RASD2, NAPSA, ITGA8, HOXB1, ACER1, ZNF98, TRIM39,
NT5DC4, C9orf152, WFDC13, C11orf97, OR52N2, S100G, VWA7, PGA5, CTDNEP1, GAS2, ATG3, GPR50, PRTN3, CCT6B, WDFY3, NSF, ZNF43, CABCOCO1, UROC1, CFAP276, MARVELD2, ABCA4, NIPBL, DNAAF1, ZSWIM8,
DSG3, B3GNT6, NPHS2, CES4A, NOX3, NCR2, SLC9A3, GOLGA2, GATA3, PFDN6, CBLC, RPP30, TCHH, COQ3, ANKRD34C, JPT1, MPIG6B, GMNC, GPR151, LHFPL7, HBG2, RNF144A, BRAF, GSTM5, C11orf16,
CABP5, HRG, FAM187B, SLC38A11, NGB, RSPH10B, DIPK1C, FBXL12, PDIA6, TRIM7, CHCHD2, ACSL5, STEAP4, ZBTB7A, OR2L2, LILRB3, ADAM2, SVOP, CEP70, GDF9, SCPPPQ1, ZC2HC1A, SPINK4, CPA2, FLAD1,
UPB1, KCNA6, TEX35, EXOSC6, C20orf202, DCT, SERPINB3, DPPA3, PLGLB2, FIMP1, NLRP3, EPX, RTN4RL1, ACOXL, TMEM132C, STX8, ALDOB, SLFN12L, TEX14, TCAF2, COL19A1, RNF148, SMPD3, GMNN, CCDC83,
CD1D, PCSK1, GYS2, TCAP, ABHD12B, TUBB1, CRYBB2, RASA4B, ACTL8, NPFF, SPHKAP, SEM1, SAFB, LMOD3, MS4A4A, APOBEC1, CLDN2, KRT72, KCNU1, PCDHGB1, NUTM2F, EGFL6, CYSLTR1, HPGD, PXDC1,
GIMAP4, GCNT3, EXOC1L, OR51M1, NUTM2G, PAG1, C19orf73, SLC22A13, LRR1, ASB12, MYL10, CSNK2A3, KLB, IRX5, C9orf50, GPR61, NME7, COPZ2, FGR, UGT2B4, SRSF7, ZDBF2, CD160, S100A14, BLID,
ARHGEF38, DMBT1, DNAJC8, HJV, ISL2, BNIP5, PHGR1, DNAH1, SP5

Silenced gene: ZBTB42
